Organism: Homo sapiens
Source: Harmonizome dataset LINCS L1000 CMAP Chemical Perturbation Consensus Signatures
Set type: small molecule perturbation
Association: gene-small molecule associations by differential expression of gene following small molecule perturbation
Measurement: gene expression by L1000 assay

Increased expression (281):
TNFRSF21 NRIP1 ATP1A2 ABL1 FYCO1 SYNM PGCKA1 PLPP3 ADH1C MYRIP SRC UGT2B17 TPD52 SI SORBS1 RNF167 PLPP1 SNX16 PTGFR PRDX1 NVL FAM13B MAP2K6 TCF7L1 ITSN1
PPIC EFEMP1 AKR1C1 OSBPL1A ARHGAP12 NAT2 TCFL5 AKR1C2 TOP1 DNAJC1 SLC25A21 GOLGA4 LRRC19 GHR RABGAP1 NCK2 SLC39A8 PPARG SNX1 RASL12 PCOLCE2 FOXF1 ITIH5 SKP1 OLFM1
ALPI LLGL2 FHL1 P2RY14 PLIN1 NXPE4 TMEM47 CROT PDE3B ZG16 MAOA WDR7 RALB SDC2 CST3 ADIPOQ PRKAR2B ABCC9 SLC16A7 AP3S2 ZNF232 SACK1E OPN3 ZNF516 ATP1B1
GK3 CIDEC PIGN IL33 PRKACB CLIC2 PRRG1 CPM SYNJ1 FBLN2 GPER1 STYK1 ACKR3 DAG1 CHIA NR5A2 MYOC CNOT4 SPHK2 ZNF204P DOLK ZFYVE21 AOC3 CPS1 ASPA
EPB41L3 PCYOX1 NPAS3 NFIL3 GCLC LMO3 VPS35 SCAPER CLCA4 ADM BTG2 CLEC10A PLEKHA6 SLC67A2 HTR2A PDZRN4 RHOA AUH ZCCHC2 SYNGR3 PPP2R5E ZNF143 IGFBP5 TLL1 GPR37
FGF13 PPARGC1A SEPTIN7 FUT9 TNFRSF11A CASP7 MED4 PRG4 SERPINB8 CLEC3B THAP9 ETFDH RPE65 NR3C2 DPT IDH1 BDH2 BBS7 ADH1B LEP LILRB5 PLOD2 NBEA PRKG1 DST
DES BMERB1 BLVRB DNAJC28 AHCYL2 SPATA7 FZD5 ZNF214 DNAJC8 AGBL3 PNLIPRP2 ZDHHC14 PLA2G10 SRPX KCNV1 ANKRD12 S100B DUSP3 MKLN1 AKTIP MAF GRK5 SLC25A20 LITAF DYNC1LI1
TUSC2 SALL1 TMEM41B AKR1B10 SELENOP DYNLT3 ZNF271P SNX5 RHEBP1 GNAL MMP26 ZBTB6 COBLL1 SMAD7 UEVLD MNAT1 DHRS11 PEX11A SLC26A3 NAT1 ID1 CRLF1 AVPI1 PI4K2A TRPC1
PNRC1 PTGES CTSC GCG CD2AP DAAM1 ZNF674 ENTREP2 CACNA1G FABP4 CDKN1A ITPKB SLC2A8 HMGN5 PHACTR2 MIA2 FRYL ATOSB RAB25 TNXB FAM186A RAB5A ATP6V1H PHKG2 CCDC121
NGRN OAZ2 CERT1 STOM DYNLT1 SCRG1 SEPHS2 STAT3 TGFBR3 NR2F2 PIGT SPINK1 CYB5A SCRN3 MSTN IPO7 INSL5 SGMS1 FRAT2 FAIM EPHA7 MGAT4C ADCY1 NUDT13 FABP3
RCAN2 FBXO3 UFM1 PHLPP2 ANKRD40CL DCHS1 CYP19A1 TUBB3 MFAP4 CYP26B1 EFHD1 FZD7 EVL GRB14 FAM149A DBT MPZL2 SMPDL3A COL4A5 SLC30A1 MTUS1 NUP98 DCLK1 CREBL2 CFD
PCNA TALDO1 ABCA8 RAB20 CEP70 MFAP5

Decreased expression (360):
EIF3D, BAHCC1, SNX29, GJD2, BGN, MED31, DENND6B, CCN4, FMO2, DISC1, PLA2G6, CHRM4, PHF20L1, CRISP1, KIF17, RNF144A, FXR1, TRAPPC9, ATP5ME, LRRC36, EOLA2-DT, NAP1L1, EFR3B, LOC202181, RDH8,
HTR1B, ECE2, DKK2, GRIN2A, MIS18BP1, DNAAF11, MZF1, PROP1, SULF1, SERPINI2, OR1F1, INE1, TM4SF1, MT4, SEMA6D, RGSL1, ZNF506, NCR2, CRMP1, HIVEP3, SEC31B, PAX1, DRAP1, CLEC11A, SIPA1L3,
PRAMEF11, RBM19, COL10A1, FBL, PLSCR3, GPRC5D, ADAM20, RBMX2, AGMAT, TTC17, PTGIR, KIF18B, SUV39H1, USP13, KRT31, EVC, CD300C, ALG13, SARS2, AQP2, SLC4A8, KLK7, EIF3H, HYAL4, GTPBP3,
RPL36, PTDSS1, CD300A, QDPR, CEACAM3, CCDC9, DDX54, AIRE, BTK, TASL, AGO2, ARHGAP33, SEZ6L, SLC11A1, LUZP4, CLPB, MRPS30, ANKRD40, XAF1, SERHL2, TFDP3, CLDN16, CST8, ERCC1, TREM2,
MYB, CD47, NLRP1, CRB1, TARBP2, STRADA, CCDC57, SLC27A5, PCYOX1L, ACAN, GMPS, PAK1, EYA3, PLCB2, INO80D, MRE11, MKI67, XPOT, HLA-F-AS1, PATZ1, OR2S2, PRR14L, KREMEN2, TEC, OR7A17,
ACSBG2, NTHL1, PCDH12, GLRA2, KLF15, NUDT2, BCAS3, TAFAZZIN, NDUFV1, DRD2, NOVA2, MRPL48, OGFOD3, PGGHG, PNMT, ZCWPW1, ZNF280B, PRDM11, TMEM258, EXOC3, KCNA10, RCVRN, THY1, FTCD, RPL23AP32,
HSD17B3, TARBP1, SIRPB1, SF3A2, STK32B, KANSL3, ACKR2, HPS4, INHBA, IRF2BP1, LRCH4, KCNMB3, TUB, CDH11, PMFBP1, DPEP2, ITGAM, OR7A5, ERICH1, SUSD4, KIF26B, CALHM2, COLEC11, STAT5A, KCNJ1,
MTHFR, CNTN1, NFIX, TRIP13, LRP3, TFAP4, PXMP4, DPEP1, SYT2, IL5RA, MYO1F, SLC22A8, CEACAM4, LRRC15, ARHGAP4, NIT2, THAP12, RBMX, CHRNA2, SORBS3, VCAN, KLK14, ZDHHC6, LAS1L, BABAM2,
SLC66A3, TLR2, ANOS1, SAMHD1, DNAH6, SLC66A1, PSAT1, RGS6, ZNF783, THG1L, LY6G6C, PDE6B, PCDHGB5, DENR, RPS17, EIF3K, SAMM50, P2RX1, REX1BD, DLEC1, CHERP, PLA1A, IFNA21, SESN1, TRO,
NTAQ1, ODAD2, MRPL33, TP63, ABCC8, BAK1, PLA2G3, POLR1HASP, UQCRB, GFRA4, GPR3, TRPV2, GALR3, PES1, ICAM2, ABI2, KXD1, SRRM2, RNPEPL1, FAM90A1, UTP18, KCNJ5, CYP17A1, MAP3K12, PVT1,
ZNF593, UBXN1, TMLHE, CACNA1I, LIG3, RPL26, PRR34, TLK2, ZNF202, MAD2L1, NSMCE4A, GSK3A, UTY, MYOZ3, DNAJC15, CNR2, IDH3G, LGI2, CLTCL1, POLR3C, KCNQ3, VAV1, CEP295, KALRN, GPR45,
IKZF2, FAM153A, EFCAB6, OAS2, MRAP, AOAH, MYO7A, ZNF16, GBX1, BRD7P3, STK10, TCTN2, DENND1C, HHLA1, LRRK1, NOL12, CYBB, HK3, SLC5A2, ALG8, EDAR, FAF1, BAIAP2L2, SNAP25, THRB,
HAUS5, SLC22A2, SLC2A5, TMPO, KCNA4, FGR, LY86, FGF23, TAPT1, CEL, DPEP3, LRRC8D, PRY, UMOD, H1-3, ETV5, OR2C1, BNC2, DNAAF8, NXF3, RBKS, PAK6, EIF3G, GDF5, LENEP,
CCNK, SNRPE, INTS11, FRMD1, ADAMTS2, OXT, JRKL, GRIA4, KCNC3, CLEC7A, SLC28A3, CTTN, SLC24A2, DBH, KSR1, OPLAH, UGT2B28, AIF1, KRTAP5-8, GABRR2, PLA2G2E, IFNA17, KPLCE, SMPD2, CARTPT,
WNT16, TAS2R13, MAP3K19, LXN, AGRP, PHKA2, PCDHGA9, POLR2F, IRS2, TRHR

Gene list: BRD-K95323755
